# LJP005 HT29 24H-WH-4-025-10

Organism: Homo sapiens
Source: Enrichr library LINCS L1000 Chem Pert
Set type: genes differentially expressed after treatment with a drug or compound
Resource: https://clue.io/

Up-regulated or higher (171):
TRIM2, AKR1C1, GRAMD2B, GULP1, HMGCR, GSN, QPRT, GLRX, RHOQ, SPINK1, ACKR3, HERPUD1, FTH1, N4BP2L2, CDKN1C, PBXIP1, SEPHS2, KDM3A, MKNK2, CCPG1, IGBP1, NCK2, NRIP1, RARRES1, MATN2,
SCGB2A1, SERINC5, TMPRSS3, WFDC2, SYF2, MFAP5, PHF1, LCN2, PRUNE2, DDIT4, IFITM1, WDTC1, ZNF277, MXI1, MVP, MKRN1, DMXL2, RRAGC, SH3BGRL, SULT1C2, MAF, DNAJB2, ASS1, EFNA1, OPTN,
DEPTOR, GOLGA8H, CFB, IDH1, ZKSCAN1, PHYH, PROM1, BNIP3L, CEACAM6, IDS, C14orf132, SAT1, CAMLG, H2BC5, SCD, CDKN1A, NDRG1, ABCA5, ANXA4, SYBU, BTG1, RAB9A, AARS1, HMGCS1, SLC1A1,
MME, DEFB1, SOX4, DDIT3, RRAGD, NMRK1, TSC22D3, CBLB, PTPRK, CBS, PJA2, NFE2L1, SULF1, TPP1, VLDLR, SULT1A1, WIPI1, SEMA3C, ERBB3, MAN1A1, GOLPH3L, YPEL5, ASNS, GOLGA8B, TTC3,
ARMCX1, ITM2C, SEL1L3, ATP9A, GABARAPL1, FAM114A1, PRSS23, H2AC6, RAP1GAP, MSMO1, FAM50A, SLC67A1, SCD5, GLUL, RETREG1, SULT1A2, CCNG2, PLCB4, AKR1C2, ST6GALNAC2, KLHL24, LAMP2, GPNMB, ORAI3, PDZK1IP1,
WDR45, CCNG1, AKR1C3, VAT1, FCGBP, ASAH1, VEGFA, RAB17, RAB13, LPIN1, MAP1LC3B, HLA-E, PIK3IP1, FOXO4, TMC5, GSDMB, PSMB8, PNRC1, NUPR1, PINK1, CYFIP2, CEP70, SELENBP1, ALDOC, PDCD4,
GOLGA8A, DUSP3, HPGD, DNAJB9, STX7, VDAC1, BEX4, ARMCX3, INSIG1, HBP1, PSAP, SLPI, CDH17, NEU1, OSBPL1A, ZNF91, SLC35E2B, MAOA, WASF3, DDAH2, MAGED2

Down-regulated or lower (197):
ABCE1, ACOT7, AGPAT5, AKR7A2, AMD1, ANP32E, APOBEC3B, ASF1B, ATAD2, AURKA, AURKB, BIRC5, BOP1, BRCA1, BUB1, BYSL, C1QBP, CAD, CCDC86, CCN1, CCNA2, CCNB2, CCNE1, CCNF, CDC25A,
CDC42, CDC45, CDC6, CDC7, CDCA4, CDK1, CDK2, CDKN3, CDT1, CENPA, CENPN, CENPU, CEP55, CHEK1, CHEK2, CIT, CKS1B, COTL1, CSE1L, CTNNAL1, CXCR4, DDX56, DHFR, DLC1, DLGAP5,
DNAJC9, DONSON, DSCC1, DTL, DUT, EGR1, EIF4E, EIF5A, EMG1, EREG, ESPL1, EXO1, EXOSC2, EZH2, FABP5, FAM216A, FANCG, FANCI, FEN1, FJX1, FOSL1, FOXM1, GAL, GINS1, GINS2,
GINS3, GPRC5A, H2AX, HELLS, HPRT1, ID1, IER3, IFRD2, KIF11, KIF18B, LEF1, LIG1, LMNB2, LOC388796, LOXL1, LTF, MAD2L1, MCM10, MCM2, MCM3, MCM4, MCM5, MCM6, MCM7, MELK,
MKI67, MRPS2, MRTO4, MTCL1, MTHFD1, MYBL2, MYC, MYCBP, NCAPG, NCAPG2, NCAPH, NDC1, NME1, NOLC1, NOP16, NOP56, NPM3, NR2F1, NUP205, NUP210, NUSAP1, ODC1, OIP5, PA2G4, PAICS,
PBK, PCLAF, PCNA, PDSS1, PFAS, PHLDA1, PHLDA2, PLAT, PLK1, PNO1, POLA2, POLD1, POLD2, POLE2, POLE3, POLR3K, PPAT, PPIF, PRC1, PRIM1, PRKDC, PRMT1, PRPS1, PTGS2, RAD51,
RAD51AP1, RANBP1, RANGAP1, RFC2, RFC3, RFC4, RFC5, RNASEH2A, RRM1, RRM2, RRP7A, RRS1, RUVBL1, SEH1L, SHCBP1, SIGMAR1, SIVA1, SKP2, SMC2, SNRNP25, SNRPB, SNRPD1, SPC25, SRM, SRSF7,
SUV39H1, TIPIN, TK1, TM4SF1, TMEM158, TMPO, TOP2A, TPX2, TRAP1, TRIP13, TSR1, TUBG1, TYMS, UBE2C, UBE2S, UCHL5, UCK2, UNG, VRK1, WDR12, YKT6, ZWINT
